MCF7 GIVINOSTAT 10UM 24H
Homo sapiens, Enrichr library Sciplex Drug Perturbation Signatures 2025

Set type: genes differentially expressed after treatment with a drug or compound
Resource: https://jaspar.elixir.no/

Up-regulated or higher (500):
CEP112, WDR19, SPATA17, PTPN1, OTUD7A, CMTM8, ADAMTS17, STAT1, ZBTB20, PLD3, EPB41L2, TYW1B, LYST, CRISPLD2, STK40, HABP4, NRXN3, ATP2C1, MUSK, RALGAPA2, XPR1, PCMT1, PKM, PPARD, PCSK1N,
SUN1, SMYD3, GLS2, RB1CC1, VDAC2, ULK4, HYCC2, CALCOCO1, R3HCC1, PANK3, ZHX3, DHX57, IFT88, ATP6AP2, ZNF280C, ARHGAP26, IRGM, WDR47, UBE3C, DPM1, ATP1B2, SCGB1D1, PPHLN1, ZNF217, TRIM37,
HLTF, DNAJB1, CCDC47, AGMO, JPT1, NFU1, ABTB3, NPTN, SLC9A1, UBE4A, MAP3K9, GDPD1, MTHFR, NCEH1, SLC35F4, DAD1, ATP6V1A, PCDH9, CLIP2, APLP2, FHIT, DNAH7, NR6A1, SLC19A1, LIMA1,
PPM1E, GRB2, TMEM135, FTL, INSIG1, LOC112694756, RAD51B, KIF5C, MAPRE2, TXNRD1, SELENOP, NARS2, MARCHF3, TESK2, FDFT1, EGFL7, PRIM2, NOSIP, DENND2C, CYTH3, OSBPL8, MACROD2, STK4, EPB41L5, DDIT3,
HERC1, MAP1B, EVI5, SPTLC2, GMCL1, HSP90AA1, CEP70, LDLR, TM7SF2, NBEA, ZER1, PKNOX2, SMARCD3, LMBR1, ATF7IP2, ATP2B4, NCOA3, HYCC1, SFTPA2, GCLC, AGTPBP1, DZANK1, SND1, FSTL5, TFDP2,
H2BC4, SUFU, SEC22A, TUBD1, DOCK4, HEATR6, FRYL, SQSTM1, RERE, GLG1, ATP6V1H, IFT43, TCN2, PARP4, HDHD3, ETV7, EGLN3, H2AC6, INVS, EXT1, TMOD2, ARHGAP9, TMBIM6, NXN, ZFYVE1,
SNAP29, CPEB4, ZNF367, CDKL5, CTSV, ALDOC, ARMH1, NUBPL, SEPTIN10, RANBP10, TAF3, PIAS1, DHRS2, DHCR24, ACLY, LPIN1, GM2A, ACAP2, SLC23A1, PI4KA, KCNAB1, PTGR1, TENM1, RABGAP1L, ZSWIM6,
OGA, MIPOL1, FAM117A, TMEM41B, ACSL3, PLPP1, SKIC3, HIP1, DNAI1, FGD6, KLHL28, RTN2, SEL1L, GPR137C, PRKCA, SYNJ2BP, KIAA0586, USP49, TRHDE, ARL8B, TUBA1A, UNC45A, MYL12A, SYAP1, SLC16A10,
ZNF394, AFG2A, IFI6, PRUNE2, NEK1, PPP1R13B, CYTH1, ATG4B, RNASE7, GET1, NLK, MAST3, SNX29, CCDC88A, GMDS, PAG1, CAMTA1, EEFSEC, ACACA, MMUT, AKAP13, HSD17B11, UBE2O, GDE1, METAP2,
PEAK1, PHF14, COL26A1, DDX50, USP25, MKNK1, ALS2, ARF4, FTCD, OTUD7B, ZCCHC14, TOR1AIP2, PCBP3, KIDINS220, PTGES2, POLG2, DHCR7, AKAP6, MAP3K3, RNFT1, RABGAP1, UBR1, ACO1, ATP6V0D1, FASN,
NFAT5, KLHL13, GNG7, WDR44, H2BC5, KNTC1, RASAL2, PILRA, SCD, TNIK, GOLM2, TDRKH, CLEC16A, XRRA1, CCNYL1, WHRN, KLHL29, TMTC2, SLCO2B1, WWOX, EXTL3, ENOX1, FER, SIRT2, PMEL,
SLC35D4, SERTAD2, KIAA1958, FBXO33, NME7, DENND3, RPL18, PPFIA1, CLU, CFAP299, SH3GL3, ITM2C, RNF19A, EXOC6B, VPS53, ACSBG1, EML6, PALLD, FAM91A1, EDEM3, HOMER1, SOAT1, PARP16, H4C8, HMGCS1,
ABCG1, MAPK10, SELENOI, SLC41A2, PPM1D, ACTG1, SBF2, PHF20L1, DPF3, PLCG2, SRGAP2, MAN1A1, MICU1, SLC25A21, RTF1, HSPA5, COG5, GATAD2B, CPM, THEM4, BAIAP2L1, H2BC8, PIP5K1A, MARK3, MIA3,
P4HA1, MFSD8, WIPI1, SLC33A1, MICAL3, UBR3, CEACAM20, EML4, BBS9, TNFRSF10B, PCYOX1, HSP90B1, RAD17, HDAC3, NUCB1, RIPK1, CLASP2, CLEC4C, DNAH12, ABTB2, BOLA1, CGREF1, H2BC15, KDM5B, CNKSR3,
CABYR, HADHB, MPP2, COX6A1, WDR37, ORC4, CALN1, TAOK3, USP9X, RALGPS1, VPS8, SORBS1, ITSN1, UACA, CALR, MAPK8, UBE2E2, WSB1, CCSER2, H3C12, RALY, SSR1, TRIM2, FRMD5, CD81,
RALGAPA1, KIAA1328, ELOVL5, ZKSCAN1, RPL3L, STAT2, ZFP90, TMPRSS9, TOM1L2, DNAJC1, CADM2, MBD5, PSMD2, FNDC3B, RTTN, SPAG9, WASHC4, ETFA, DEPDC5, RNFT2, L2HGDH, TEX14, GPATCH2L, SREBF1, MORF4L1,
MCCC1, DNAH3, RYBP, P4HB, VMP1, HMGCR, SQLE, BMP2K, RTF2, ADGRV1, MLLT3, SPTAN1, BCKDHB, COTL1, CPEB3, SBNO1, FKBP5, WSCD1, UBB, LMTK2, MARCHF6, PIKFYVE, ADAMTS6, FARP2, CALM1,
ZSCAN23, LUZP1, AAMDC, EPPK1, PLEKHM3, FBXL2, CLPTM1, ATP6V0A1, H3C4, GABRB3, H3-3B, TUFT1, SYNGR1, PCLO, RSU1, RNF114, TBC1D32, SRPK2, SGPL1, MCL1, TASP1, MAP2K1, ABHD3, KCNN2, GRN,
GCAT, SEZ6L2, NKTR, UBE2H, ABCB9, MAP3K13, LGMN, SSBP2, LDAF1, CYP46A1, EIF4EBP2, NPC1, VCL, SLIT2, DUS2, CCDC57, DENND4A, LPCAT3, SORT1, ARHGAP12, TIMP3, STAT3, NSMCE2, CALU, LMTK3,
ARL13B, FMN1, IDI1, ARC, TEX2, PTEN, ROBO1, NR4A3, RTN3, TXNIP, GPR155, CLTA, SRRM3, KANTR, DDHD1, GCNT2, UBAP2, GNS, FYN, DACH2, PIBF1, FAM120B, NBEAL1, PCNX4, ARIH1

Down-regulated or lower (499):
DCDC2, ARFGEF3, REV3L, TLK1, BRCA2, HSP90AB1, PPDPF, PTGES3, PRRC2B, BCAS4, ZNF148, NPNT, IGF1R, RPS11, PA2G4, RBM47, EVL, FGF13, TBC1D9, HSPB1, ZFAND3, TMEM150C, ANK3, CLDN3, GNB1,
GLCCI1, BMPR2, BCLAF1, STC2, DSTN, RAD23B, SMC4, ANKS1B, AK1, CTBP2, ECPAS, MAP7, LRP1B, RFX7, SRRM2, FAM168A, TANC2, DIP2C, XIAP, RPL15, GFRA1, SMIM14, SMARCA4, TFF1, COBLL1,
BAZ1A, RBM39, LRP10, YY1, NEBL, PPP4R3A, SIDT1, BTBD7, PCDH7, RREB1, HIPK2, HIF1A, SH3D19, MDM2, HNRNPA2B1, DST, TMPO, GSE1, CTNND2, TMEM164, NMD3, JUP, SULF2, KRT19, MLPH,
GPC6, NRIP1, RABL6, RSF1, ACTN1, LARGE1, TRPM7, PTPRG, PHACTR4, BPTF, TPI1, ARSD, HS6ST3, SRSF4, YWHAE, MKI67, EXOC4, STARD10, SMIM44, JARID2, HUWE1, COP1, APPBP2, JMJD1C, TAPBP,
TPM4, MAP4K3, GTF2IRD1, CUL1, LRMDA, NT5C2, TUG1, SETD2, MSI2, SGMS1, ELAPOR1, GNGT1, COX6C, ABR, NECTIN2, RACK1, NUMA1, LONRF2, PMEPA1, GPRC5A, RPL13A, NECAB1, RPS6KB1, ELOF1, PRKCE,
LDLRAD4, MAP3K1, MACF1, NRCAM, RBPMS, SVIL, ARFGEF1, ATP5F1E, PDS5B, SPATS2, DLG5, GTF2I, CELSR1, LPCAT1, HECTD1, VAV3, IRS1, FZR1, KYNU, FXYD3, BCL2, SACK1B, RPSA, TUBA1B, ARHGAP24,
NCOR1, EIF3A, PUM2, RBM15, SRGAP1, PTMA, ZNF652, DSCAM, ENOSF1, DDX6, RPS14, GNAS, PBX1, MIS18BP1, EPHA4, NCOA6, NR2F2, BMP7, TNRC18, RGS6, SET, MAML3, PARD3, EIF4G1, RPRD2,
SPIDR, MB21D2, EPCAM, YWHAB, ANP32B, RMND1, CREBBP, HS3ST3A1, RNASE3, DLC1, ZSWIM5, UBTF, SLC39A11, THRB, TCF12, RERG, NFIB, PTPRA, LARP1, NOS1AP, DICER1, GPATCH8, THBS1, ATXN7, S100A10,
TRIM56, PSPC1, CHD4, APP, ZBTB4, ST6GALNAC2, FAM222B, MROH1, PRR11, ZMYND8, MYOF, NF1, SMAD3, LPP, KCMF1, DIAPH2, KDM2A, AVL9, LRCH1, SLC25A25, PCBD2, FNBP4, PLEKHA7, NEDD9, LYPD6B,
TCF25, ANKRD11, ADNP, EEF1A2, AREG, LNPEP, ABHD2, IGFBP4, SNTB2, BRWD1, GREB1, ELP2, CHD9, TSC22D1, AHNAK, RPLP1, NCOA2, PGR, ZNF609, EMP2, SYTL2, AKAP1, PAN3, RAD21, HMGB1,
ARID2, ESR1, PLCB1, PIEZO1, DYRK1A, PIK3R1, ATXN1, ADCY1, RPS2, PLXDC2, YWHAZ, MYO5C, BIRC6, OSBPL10, FOXP1, TPX2, LY6E, GPD2, PRLR, CDV3, HECW2, PTPRK, KANSL1, KAT6B, SON,
PATJ, NSD2, ACBD6, SLC39A6, RALGPS2, SENP6, UBE2E1, FBP1, ATP8B1, PITPNC1, PARD3B, PKP4, PKN2, CALCR, NCOA1, ITPRID2, HNRNPUL1, ZNRF1, ANKRD17, CXXC5, MAP3K20, SEMA3C, LRIF1, BCAS3, TBL1XR1,
MAP4, B4GALT1, PBX3, CLIP1, ICA1, GAPDH, HDGFL3, NRP1, KCNK6, ENO1, AGAP1, FANCC, TMEM64, RAB31, RPS8, HDGF, GNAQ, DNMBP, TRIO, PACS1, MCCC2, LLGL2, BICD1, SPATS2L, LGALS3BP,
MAVS, NHSL1, FLNB, VPS13B, UGDH, CCSER1, AGR2, CTSD, MBTPS1, PSD3, SDK1, NRG3, ATXN7L1, MRPL13, PDXK, RNASE12, CSE1L, ZFR, UBR5, SHISA9, USP34, MYH9, PDS5A, CHD6, ST8SIA6,
CENPF, XRCC5, UNK, TPD52L1, ARID1B, MREG, SCAF11, PTPRF, ERBB3, GRHL2, TRPS1, MTCL2, HDLBP, MED13L, ESRP1, CD63, ARID1A, NUCKS1, BAZ1B, IGFBP5, ARHGAP10, FBXL17, ALCAM, AGO2, FOXK2,
PXDN, PARD6B, PTK2, ADAMTS19, ZMYND11, TOP6BL, PHACTR2, MTDH, DIAPH1, SPTSSB, CCND1, AKAP9, WDFY3, APBB2, CADPS2, NAALADL2, TMPRSS4, WAC, SIPA1L1, TPT1, RHOBTB3, NAV1, VAV2, KMT5B, UTRN,
CTCF, STRN3, TPD52, MBNL1, TRIM33, ATP9A, CUX1, SLC7A2, DIP2B, INPP4B, FUT8, MAST4, SLC24A3, ATAD2, CSDE1, RDX, PAWR, TP53, KRT18, ERBIN, NSD1, SYNE2, CBX5, TUBB, COL4A5,
SEPTIN9, CAMSAP2, TMCC1, STARD13, ZHX2, SPNS1, EZH2, TRIP12, SMARCC1, CCDC170, ASPM, AMZ1, PCED1B, SH3BP5, ZMYM2, TENM3, BRIP1, CELSR2, HACD2, SLC38A1, ATRX, TET2, ASH1L, RPL30, ZFHX3,
DGKH, S100A11, TBC1D5, RUNX1, TOP2A, SGCG, SKA2, MACROD1, RAB22A, MED13, BCAS1, CACNG4, TBL1X, KPNB1, GATA3, HSPD1, GNA14, KRT8, KAZN, CA12, SHANK2, DSPP, CYB561, ITGB4, TRIM28,
TLK2, FOXA1, NCKAP5, MALRD1, HNRNPU, NPAS3, ARFGEF2, THOC7, SCUBE2, RPS3, RTN4RL1, CUL3, RNF115, DOCK1, SPPL2A, BAZ2B, CYRIB, XPO1, EIF4B, CUEDC1, EEIG1, XBP1, THSD4, IQGAP1
